Gene list: CRCGN016_MCF10A.WT.HP_24H:C19
Species: Homo sapiens
Database: Harmonizome dataset Carcinogenome Chemical Perturbation Carcinogenicity Signatures
Description: mitoxantrone 10.0 um perturbation at 24 h in MCF10A.WT.HP (Carcinogenome)
Set type: small molecule perturbation
Association: gene-small molecule perturbation associations by differential expression of gene following small molecule perturbation
Measurement: gene expression by L1000 assay

Increased expression (1000):
COMP, WDR7, COL11A1, MYL9, ITFG1, EGF, GARRE1, STIMATE, ARID5B, DNMT3A, RAB21, NOPCHAP1, STON1, TIMP2, JCAD, FGFR4, CIAO3, H2BC21, TMEM143, KRT83, ANO2, MARCHF2, CXCL2, H1-2, GPRC5D,
OR10J1, ASXL3, GRIN2A, GRM6, KATNIP, GPR21, RASA4B, RAP1GAP, ANGPTL2, CERK, OR10H3, SPIN2A, PROP1, EMILIN2, MMP9, CLEC5A, MMRN2, LEFTY1, FAABTP, PHKG2, UBQLN2, PLA2G7, PPM1E, OR1D2, EFR3B,
OR12D3, ARL4C, TRHR, GPR176, GPATCH2L, RFX3, H2BC3, GLT8D2, ZNF154, ZNF235, PMFBP1, THAP11, RGCC, WRNIP1, OVGP1, ZNF345, LUZP4, NHLH1, NGRN, TRIB1, CAB39L, GAN, H2BC17, G6PC2, TAS2R1,
LRIG2, SULF1, CCDC71, ZNF682, ZNF331, SIGLEC6, TRHDE, NTF3, MMP2, ZNF286A, SMIM41, ARMCX4, PAF1, IFNW1, ANKRD44, OMD, TEX15, LOC107985101, TNFRSF11A, VASH1, CADM1, CAPN9, AIPL1, EMX1, CPSF4,
FOS, APOBR, NTNG2, TAS2R16, CA5B, ATP6V1B1, GPR63, ESM1, TAS2R13, FCHO1, PODNL1, ZNF415, SRY, GPR12, NOTCH4, NFKBIE, OR2C1, HSD17B6, ZNF550, PLCL1, GDAP2, CABP5, ZNF701, RPAP2, NEU3,
SLC28A3, SP4, PCDHB8, DOK5, SLC66A3, E2F2, DFFA, VENTX, TEK, FGF23, LINC02854, WNT2, TERT, SCRN3, BRME1, MC5R, ROBO3, SIK2, THRB, ADAM21, TEP1, IFFO1, KIT, PKDREJ, IL22,
NMBR, SLC2A11, TMEM74B, VN1R1, GPR50, PAFAH2, NXPH3, SCAI, CXCL3, ZBTB3, ICAM4, LRRC32, FBXL12, PRAMEF10, GAGE1, SLC6A12, SH3GL3, PPFIA2, UNC5B, IL1B, PRH1-TAS2R14, UPK2, P2RY4, CEACAM4, RRH,
FSHR, ZKSCAN3, SOX2, MYCT1, PACC1, MS4A2, APOL5, GRIN2B, TIMM50, PRKCE, KIAA0408, IL23A, OR2B2, KRT32, ADAM30, SPATA7, TAS2R7, LOC102725023, HTR1E, OPN1MW3, ICAM5, ACTL8, KCNA1, C5AR2, CYSLTR2,
SYN3, THBS3, WASHC5, IFT54, BMP4, CA4, SLC4A8, VIPR1, RFPL3, IMPG2, KLHL18, PCDHB1, PRAMEF13, CDKL3, SPAG4, CLDN8, PRDM14, SLC25A30, ATG10, TAAR2, MGAM2, TRAM2, FRMPD4, CLDN14, NANOS1,
OR1E1, FOXH1, TAAR5, ANXA9, GABRG3, INHBC, IFT22, PTPRU, KCNJ2, TMLHE, TBX6, MSR1, DGKB, DNAH2, TESK1, TAS2R4, H2BC11, GNB3, ZMAT4, OR7E24, GPR75, GOLGA6B, ZNF257, CALCR, FRY,
GNAT2, A4GNT, SIRT4, AJAP1, PDE12, BACE1, TMEM8B, FPR3, SYNPO2, MXRA5, TREM2, ARHGEF15, TRIM36, PRAMEF12, ELAC1, TAS2R3, AP4E1, TCP10L, HLX, GHR, NECAB2, OR3A1, PPP1R13B, CHRM2, GABRQ,
TSNAXIP1, GPR85, RIPPLY3, MYO16, IL1RAPL2, GDPD3, FBXW10B, HHLA1, PRSS16, EMSY, ZBTB39, IFNA5, PRKG1, PTPN21, PTGS2, SLC8A2, CEP41, GPR3, DPYSL3, IFNA10, NEUROD2, TAS2R8, KHDRBS2, MOCS1, TSHZ2,
RASAL1, IGSF6, DRD5, NPY4R2, ANKH, FBXL7, DOP1B, RASL11B, TRPV5, EXO5, NTSR1, TCEA2, CD101, ADAM11, GFM1, FUT1, ZKSCAN4, PKIA, PLA2G2F, WWC2, MMP27, CHST4, DUSP21, PAX4, AMT,
JHY, ADTRP, ADAMTS2, ZFPM2, DIPK2B, KALRN, XRCC2, OR2H1, TCEANC2, BTNL2, PTPRT, PLXNB1, OR1G1, RHCE, DNAJC28, RAPGEF3, CCR3, SEC14L5, ERN1, ZIM2, ZNF780A, KCNJ14, IFNAR1, HRH4, SCN2A,
PTPRB, ARMCX5-GPRASP2, GPLD1, C5, ZNG1A, NPVF, KRTAP2-3, SLC30A4, EPB41L5, TREML2, CCR8, NSD3, ZNF529, THPO, FEZF2, CHRM5, GRK3, PHAF1, TRIM10, LGALS13, KCTD20, SLC4A5, NIPSNAP3B, FCGR2B, ZNF549,
COLEC10, CHST5, CTSK, LRRTM2, USH2A, CCDC177, CNKSR2, AOC2, PYHIN1, TEX13A, CAMK1D, CCL3L3, TDRD12, ETS1, SPAM1, GAL3ST4, NALF1, RUSC2, SCARF1, HECTD4, ZNF507, RGSL1, ASCL3, PCDHGA1, IGFBP5,
DNAI4, ATRNL1, PIK3CA, TGFB3, BMP8A, FRMPD1, RBPJL, TM6SF1, UBFD1, OR11A1, NTAN1, KIR3DL1, ARHGEF38, PTGDR2, CCN5, MMP13, STX4, SCN8A, CPAMD8, TRIM45, GRM5, NCF2, ZNF221, SAMD4B, ACVRL1,
ARSA, NR6A1, KRTAP1-3, CASP10, NEUROD1, TRIM49B, ZG16, IL1R1, OR7C2, KIR2DS4, FBXO42, CMKLR2, PSG11, AGO4, COL6A1, KRTAP5-3, SEMA7A, TMC7, TRIM13, TDRKH, GNG13, HSD11B2, IFNA7, GHRH, ZNF440,
RPS6KA6, TULP2, GSTM2, DNAAF3, NSUN7, DGKI, GNAT1, STON1-GTF2A1L, PTGIR, RNF17, OR12D2, SNX13, CA7, NHERF4, OR2J2, H2BC4, ZKSCAN8, CCDC87, LATS1, IFNA16, TBCEL, DIAPH3, RCBTB2, PCDHGB5, ISYNA1,
RUNX1T1, TLR8, NCAPD2, NDST3, HOXC5, KLHL1, TIGD6, ST3GAL2, OPRK1, GABRA4, PCDHA9, LALBA, KCNA3, TAC3, STC1, ZNF613, CALCOCO1, TBC1D30, EFNB3, FSD1, SLC2A4, PRDM9, ACKR3, TSHR, LRRK1,
PLPPR4, H2BC12, ACKR2, CTAGE1, SLC49A3, FAM135A, SHC3, EML1, NPDC1, GEMIN8, SLC2A10, DRP2, BEST2, RFX4, DBF4B, ZNF234, STXBP5L, ZNF780B, FLT1, AGTR2, RHD, GNRH1, CSAD, CDH9, PDE6H,
ART4, HCN4, CDH11, KCNB1, PACS1, EYA3, CPLANE1, SLC6A9, OR1A2, ARPIN-AP3S2, TACR3, CIBAR1, APOE, SARM1, SIX6, UPK1A, C2CD2L, DCSTAMP, ADCYAP1R1, MYO3A, OR1F1, TRPA1, NXF3, ANGPTL8, BICD1,
FGF22, CUX2, RIC3, B3GALT1, H2BC9, THY1, THNSL1, ANGPT2, CRYBA4, ZFP2, FSCN2, SPTBN5, CHKB, ZFYVE26, ZNF816, KCNJ1, MAGEB3, OR2S2, PIK3R5, ZNF471, NABP1, MRPS18C, ZNF589, KRT19, SCN3B,
KRTAP1-1, GALNS, SYNDIG1, RADX, WNT3, CCL2, SLC24A4, WIF1, CAMKV, GHSR, NPHP1, AANAT, PEX5L, IFNA8, CPE, KIAA1549L, KCTD15, LYZL6, CACNA1F, VEGFA, GNRHR, ZXDB, ABCA1, FILIP1L, CFAP68,
MMAB, SGCD, FOXI1, PDHA2, IFNA21, TRIP11, CHRNB4, PILRA, TPO, ITIH4, ERCC4, OR2J3, OR2B6, MAGEC3, CBFA2T2, GCNT4, DCC, TTC21B, FKRP, CRB1, TAS2R9, H2BC15, PLAAT2, PIGU, PDE5A,
ZKSCAN1, VAMP1, GABBR2, EPHB1, KLHDC8A, OR1A1, SOX3, PITPNM3, NOX3, ZNF500, CES3, H3C7, NPRL2, GTPBP10, EPS8L3, RORB, KIR2DS2, COL10A1, XCR1, PDE6B, KCNMB4, ASPN, STAT2, ATG12, FGD2,
KIR3DL3, ZNF548, CRYBG3, IL25, PTK2B, ZNF225, CACNG3, KIR2DL4, INSRR, BTBD8, BMP10, GPER1, MAN2C1, SSTR2, ADAM20, TBR1, SEMA5A, EXOC6B, LOXL1, RAVER2, ZNF85, MADCAM1, PALM, ZNF665, ZNF157,
SH3BP5, ZNF749, ARR3, KIF24, PROZ, NEUROD6, CPLX3, HBZ, SPATA17, FAM76A, IKZF3, BMPR2, NPBWR2, ZNF667, SOX18, MOSPD1, CETN1, TRPM1, CWH43, CNTNAP3B, NCR1, KCNA10, SLC15A3, OR2W1, ZNF492,
UGDH, BTC, ZIM3, MYH15, IKZF2, SIGLEC9, KIAA1614, ZNF350, GRIK1, MMP19, KCNV1, HAO1, TRIM49D2, KCNE2, HTR3B, STMN3, MMP1, ADAMTS5, ORAI2, GUCY2F, RBM41, ZNF214, RSPH6A, GRK4, RAPGEF1,
SEZ6L, AIFM2, THSD4, MUC2, AP3B2, SLC26A4, NIPAL3, KITLG, TBL1Y, NEUROD4, CBL, ADAM2, PAX1, GRAP2, PRSS23, PDGFRB, ZNF407, ZBTB44, MKRN3, MYCL, CACNA1C, TRIM46, GRM7, KCNC4, PARM1,
ZPBP, IGFBP3, HNRNPC, MS4A12, PCDHA6, MACO1, KMT2D, UNC5C, BEX4, GPRASP1, PAX8, KLHL21, CD84, TBXA2R, PNLIPRP1, ZNF514, RPGRIP1, COLQ, BMP15, SLC6A5, ADCYAP1, GSDMB, RMDN3, UTS2, B3GALT4,
MCHR1, GID4, VPS50, TAL1, CSPP1, ADAMTS20, BRSK2, ALOXE3, CHRNA10, ENTREP2, PCDH12, CSF3, PRKACG, CLCNKB, SAGE1, TSPAN2, GJB4, SCN11A, NRL, SLC29A3, CCDC144A, SCN3A, ADCY2, OTUD7B, SFRP4,
GREB1, LRRC8B, GRID2, ETV3, SLC9A3, RECK, MTNR1A, PTPN1, CYB5R5, EGFL6, SLC7A2, TOM1L2, CDKN1B, MS4A5, SCN4A, CFAP43, MC2R, CENPT, LRRC15, UCP1, USP29, EPN3, ULBP1, AGPAT4, SNED1,
GCM2, PURG, CAPN11, ZNF585B, PCDH11X, RASA2, ZNF623, CASS4, MAU2, TRAPPC6A, EPAS1, CRYGA, PPEF1, PCDHGA11, UNC13A, ZNF362, FGF4, CLEC4A, TLL2, MTMR10, ACR, SSTR1, MSANTD3-TMEFF1, IL33R, SOCS2,
CLDN17, PLA2R1, RARG, ZNF287, TP73, COL8A2, MID2, IL26, DAGLA, RRAGB, TLN2, MATN3, FZD1, VWA5A, OTUB2, BACH2, ALX3, SLC39A2, APOB, INSL5, FGF5, ZNF343, SCGB2A2, PDE4A, MMP24,
TMEM158, ECM2, ZNF814, FKBP1B, KRTAP9-9, SORCS3, FCGBP, CDH8, ZNF675, MSH4, CRYZL1, ID4, H2AC6, NAIP, PDE6C, CNNM2, CFAP69, POU2F3, HNF4G, GABRA3, LOC100996750, BEAN1, CNTN5, OTOR, PAMR1,
TBX5, SYN2, NEUROG1, POU6F1, ADAMTS6, CAV1, DOCK4, CACNA2D1, CATSPERB, ADGRB2, ABCG4, RNF125, TCIRG1, VWA7, PAX7, BUB1B, ST8SIA3, ZNF80, ADAMTS12, PREX2, ARHGAP28, AKAP9, SEMA6D, H2AP, MCC,
BSN, PDYN, TEX12, DIRAS2, MAPK10, ZNF81, CRYBB1, STUM, PTTG2, ADAM22, ILRUN, CNTLN, SPO11, KCNAB3, MOGAT3, CXCR1, ZNF674, PBOV1, MAN1A1, ALDH5A1, CYLC1, TAF6L, ADAM18, ZNF835, SALL2,
TEX13B, S1PR2, FGF18, MAPK8, GRPR, GJA9, ZNF180, ZNF711, CHRNB3, CCL15, ERBB4, TBX1, CHRNG, CHP2, ARHGAP33, MTRF1L, TLL1, AQP9, OR5I1, NRDE2, NR5A1, HTR1B, MORC1, CEP162, OR2F1,
GRM8, LCOR, TAS2R10, SPICE1, SPON2, TAF1, SSPN, ST7L, ARHGAP6, RAG2, IL5RA, CD200R1, TFAP2A, CRMP1, CDH22, ZBTB33, SLC28A2, SLC6A7, GPR15, GLRA3, OPN1SW, ZNF778, MYF5, IAPP, YIPF3

Decreased expression (1000):
DDIT4, PSMB8, PCNA, DCK, HOXA5, PSMG1, GLOD4, MTHFD2, HDAC2, UQCR10, CD81, CDC20, PLK1, TIMM9, UBE2C, CCNB2, PUF60, CDK7, MSMO1, ARFIP2, ABCF3, MYC, ASCC3, LBR, POLE2,
BCL7B, CCNA2, KIF14, STUB1, GALE, TXLNA, DLGAP5, FASTKD5, STMN1, CDC25B, MRPL12, SLC25A46, SUV39H1, XPO1, ANXA7, TXNDC9, STAMBP, BAG3, PFN1, BASP1, MNAT1, BLCAP, MRPS2, EZH2, YTHDF2,
PPP2R2A, SHOC2, IBTK, CLTC, SLC35F2, CNOT7, TM9SF3, SLIRP, CDK4, SACM1L, TFB2M, GTPBP8, EBNA1BP2, TCERG1, HOXA10, C1QBP, PPP2R3C, NFKBIA, C2CD5, NPR2, MRPL17, MCM3, PARP1, AFG3L2, RBM14-RBM4,
TBP, TUBB6, CDKN3, TOP2A, SUPT16H, AKT1, EXOSC8, COPB1, AURKA, B4GAT1, ERH, ERAL1, TTK, RNPS1, CASC3, TACC3, JPT1, CCT4, DNM1L, TRIM28, CTDNEP1, NPC2, RTRAF, RAI1, CSK,
FABP5, DEPDC1, POLR2I, SNUPN, NOL8, CAB39, AMDHD2, TFB1M, AAR2, GTF2E2, NELFB, SRSF3, TRPC4AP, FSTL3, RPA3, PRMT3, NUP54, SEMA4D, PCBD1, NUP43, KIF20A, CARM1, SUMF2, NOC3L, TSNAX,
BIRC5, KRT14, RPL36, OAT, NIT2, VPS26A, CENPA, MPZL1, CDCA4, CCT3, NPM3, CDC123, PBK, SIX1, RNF167, DDX54, TMED3, PRPF4, SEC13, ABCE1, AXIN1, EIF6, OGFRL1, PCMT1, TPX2,
TSEN2, MICU2, MRPS7, CLPX, LSM2, PSMD10, MAK16, COASY, CEP55, RPRD2, SDHB, MRPL23, CSTF3, BST2, COMMD8, MRPS16, PAFAH1B3, PES1, NME4, LYPLA1, DNAJB1, SNAPC1, MRPL3, NMI, RACGAP1,
PTBP1, TMEM11, WDR12, HSPA8, COQ3, CCT7, HAUS4, FPGS, TIMM13, ICAM3, SNRPE, INPP4B, CCT6A, CDK1, TRAPPC3, RFC2, GADD45GIP1, CSE1L, PCDHB16, COA3, POLR2F, TOP2B, MTG1, SEC61A1, ALDH9A1,
VRK1, PEX3, OLA1, RSAD1, SPDL1, PPP1R8, NUCKS1, IMPA1, INTS13, POLR1A, MAD2L1, G3BP1, ADSL, NOLC1, NHP2, POLR3D, TSPAN14, GPN1, MRPL58, TAC4, TRIP6, VTA1, PHB1, PPIE, PRPS2,
OXSM, SKIC2, RETREG3, GGNBP2, CKAP5, HMGCS1, GOLPH3, EMC6, PFAS, CCL19, TEFM, RPP30, ZNF593, ZNHIT3, TIPIN, FDFT1, BUD23, RPP38, CCNC, SSNA1, MAP3K4, NUP133, CHEK2, PLAC8, GRSF1,
PMPCA, FKBP3, ECHS1, ARFGAP2, SETD5, PRMT5, TRMT11, PRMT1, ANP32B, BMS1, RPS6KA1, ELOVL6, LRRC20, CDCA3, RNF220, TARS1, EIF3B, UBE2E1, CUTC, ASF1B, IARS1, FAM216A, SPPL2A, DUS1L, NIPSNAP2,
CRTAP, CKS2, SREK1, SASH3, TIMM23, RBM23, MIS12, TSPYL1, HDAC1, IDI1, CPNE3, GNG12, EPRS1, SRRD, RPL36AL, RCC1L, WDR43, COMMD3-BMI1, ACTR10, RUVBL2, TRIP13, ZDHHC6, LPGAT1, MARCHF7, ELAVL1,
HOXA10-HOXA9, NAP1L4, PMF1-BGLAP, PRKAG1, DDX42, DDX50, ECD, FHL2, UQCC1, CBR3, ARL5A, ADGRE5, SRSF9, UBP1, TSKU, OXLD1, RPN1, PTCD3, SRPRB, UBA3, GTF2A2, TSC22D4, SACS, TRMT5, HSPA4L,
NUP85, ZBTB24, ANP32E, RNMT, RAN, MKRN2, HOXA7, CCT5, CTPS1, RPL39L, HNRNPDL, PARP2, PEF1, PROCR, TMSB4X, ITGB3BP, SCAF8, PEBP1, LDHD, KAT5, BUB3, CD151, TLCD3A, NOL11, DTYMK,
MRPS35, SNRPF, HNRNPUL1, SRSF2, DCPS, GSTP1, WAPL, CLTA, ODAM, PDLIM2, HMGN3, KEAP1, MAP3K6, SNRNP25, SCYL3, U2SURP, INTS3, TEX10, NAT10, INPP1, DHX29, COQ2, CAPN7, CBX3, SNRPB,
POLA2, LRIG1, SOAT1, HSPA14, CST3, RNASE7, NR1D2, MRPL46, EMID1, YME1L1, DDX39A, CDK2AP1, HDDC2, ACTR6, SNRPA, DYNLRB1, PYROXD1, FASTKD3, NPLOC4, SNX5, VAPA, TMEM267, S100A2, TERF2IP, TCOF1,
ZZZ3, BDH1, ZNF146, LTBR, MEMO1, JARID2, PRDX5, MICALL1, HMMR, SNX17, DEK, ALDH3A1, SNRPB2, BLVRA, PSMA3, HNRNPA2B1, DDX10, SNRPD2, SPTLC1, CTR9, GNL3, LANCL2, FN3KRP, SNX11, LSM8,
MRPS27, KIF11, GYS1, SRP54, HNRNPK, SEH1L, PSRC1, PTGES, SLC22A3, LACTB2, SMARCD2, PTER, TUBA4A, BTN3A2, SHCBP1, HEATR1, KRT10, MTMR6, IL18, POLR3K, XPO6, TNKS2, BRIX1, MPHOSPH10, NCAPH,
ZWILCH, MBIP, MSN, TNFRSF10B, TRIM6-TRIM34, PPP4R1, EXOSC4, FBXO7, MCRS1, PSMG2, TNFRSF1A, GMFB, MRPS30, CCDC59, METTL17, MELK, AGPAT5, PGM1, JMJD6, PRNP, SOX15, ADIPOR2, USP1, GMPPA, SLC25A2,
SEC23IP, MAGED1, SLC27A2, ADI1, TAF15, TGFBR2, HAX1, POLDIP2, TUBA1B, NCAPG2, ARPC5L, SPG21, SORBS3, ALDH18A1, CHPT1, DIABLO, UBE2S, CAPNS1, NPY, DCPH1, ZBTB35, IMPDH2, NCBP2, TSPAN3, PAIP1,
DAZAP1, TOM1L1, GPSM2, LSM3, ST6GALNAC2, UCK2, ATP1B1, CCNI, SNX24, MAT2A, UBAP1, NEDD8, RPS27L, IFITM2, RPP25, KIF2C, SF3B5, USF2, SCAND1, CENPN, TMED1, STOM, YTHDF3, LGALS3BP, UPF2,
YTHDC1, ACTG1, ACOT9, MCM5, KBTBD11, ALG6, DERA, RPH3AL, ACY1, UBE3C, RCN1, DENR, PLCB3, UFM1, USP14, RMI1, HSD17B7, SLC22A5, MT2A, CKS1B, MGST2, UBB, CCL21, NCOA4, DYNLL1,
B2M, LAPTM4B, GIPC1, R3HCC1, CHUK, LAGE3, AHSA1, IDH3A, SDR39U1, YARS1, FXN, IL13RA2, PITRM1, HNRNPF, UGCG, CD164, INSIG1, RAB5IF, MT1X, DDX46, NPM1, BIN3, IPO7, BLM, HNRNPH2,
PIK3C2A, KANSL1, SLC39A1, TMX1, PPP1CA, JTB, CD320, GEMIN4, IARS2, SEC23A, ISCA1, TPD52L1, ARL6IP4, PDSS2, MCUR1, PLA1A, SNRPG, STK26, PFKP, PSME1, NDUFA3, PLP1, PLIN3, WDR82, ARPP19,
PRKAR1A, COX10, TRIM32, HARS1, LBHD1, PIK3R1, S100A3, SMC4, TUBB4B, PPRC1, RPS15A, CKAP2, PHF11, GEMIN2, SERPINE2, KCTD9, SELL, NNT, ATP6V1G1, POP5, MTPAP, TIPARP, MRPS33, RNF4, SDHC,
USP8, CHMP6, MIA, HELZ, ASPSCR1, UROS, ARL6IP5, MRM3, CHCHD2, SPAG5, VPS4B, TUBA1C, SSR1, ASPM, CEBPA, PNN, GRWD1, ILK, SLK, NOP16, GMDS, UBE2M, HSPE1, PSMD3, PUS1,
RRM1, KIAA0586, SERPINB6, GINS2, PHC2, PSMB1, ARF5, CENPU, BLMH, CASP7, ARPC1A, SNX3, DBF4, HNRNPM, RAD23B, SF3A1, LOC128966597, PIP4K2A, YY1AP1, MRFAP1L1, MTX1, SUB1, NEK2, HOXB7, CBR1,
NFS1, PDSS1, PUM2, GLB1, MZT2B, NEK7, TSC22D1, QDPR, NSMF, ANXA3, UAP1, EAPP, NAE1, NLRP2B, ETFB, MTO1, GCSH, PIMREG, NUP205, TJP2, XPO7, SIGMAR1, MARCHF5, ITPA, GTF2H1,
WDR83OS, OXA1L, HOXC6, NT5C, POLR2H, GTF2H5, PAXIP1, LSM4, CETN3, BZW1, ADRB2, PTMA, HEATR3, FXR2, THYN1, SERBP1, DNAJC9, C1GALT1, SNRPA1, PTGES3, DSN1, PPARGC1A, CAPZA2, SERPINB3, PCYT2,
CTSG, MCM9, DECR2, TSPAN6, UPP1, COX5A, SEPTIN9, CENPS-CORT, SMARCA4, PTPN12, SERPINH1, SEC16A, RBBP4, NEFM, ENTR1, ATOX1, KDM1A, CNIH1, RBM28, TMEM185B, CD58, SLC25A36, SPRR2B, AZIN2, YWHAB,
PPIP5K2, FARS2, WASHC4, SLC25A11, THOC7, RHOG, TUBG1, FIRRM, PRPF19, PDCD6, UCHL5, ADH5, PARL, REEP4, BAHCC1, SPRR1B, SAC3D1, S100B, RTCB, ARL6IP1, POLR2L, SLC6A15, EXOSC9, HMGB1, CMTM6,
TMEM126B, GSK3B, ATP6V0C, TOMM6, CNDP2, TSPO, NIPSNAP1, NSA2, S100A11, DNTTIP2, SPRR1A, IMPA2, POLR2B, RRAS2, CDC23, GOSR1, CRYL1, WDR6, GDI2, RPS27A, SLC35A5, ABITRAM, SET, UBE2NL, POLG2,
BAZ2B, TSG101, LSM7, STAT3, GYG1, REXO2, PFDN2, EVL, TBCB, DCXR, NOP56, SINHCAF, HSD17B10, MID1IP1, RNPEP, HLA-DRB4, GNPDA1, POLE3, COG2, LTF, MED28, PNKP, ATP6V0E1, SLC25A32, HSPD1,
FBL, BARD1, TRIM16, NUDC, KPNA2, VPS4A, SPC25, INPP5F, ZDHHC24, SRMS, AKR7A2, DEXI, EFHD2, EEIG1, SKIC8, NAA35, PMM2, SRP9, ISOC2, XPNPEP1, CDC42EP4, SUCLG2, MCM6, LYRM1, PCLAF,
SLC37A4, UFL1, FOXM1, SF3B3, PRELID3B, ECSIT, PDCD10, SLC25A13, PRPF39, TOMM34, NHERF1, AP5M1, CHMP7, SLC39A4, FUS, PDCD5, EIF4E, POMP, POTEF, CLNS1A, RMDN1, GSTA4, TMEM106B, RBM10, MATR3,
ANAPC1, BATF, NSMAF, NUP98, TXNRD1, SH3TC1, GOLGA7, SYNE2, PRPF18, MOCS2, G6PC3, MRPL33, MDH1, REV3L, BRD3, TMCO1, ZNF207, AATF, RANGRF, PSMC6, TMEM248, NXT1, AIMP2, ANAPC5, RBBP7,
MRPL24, TNPO1, PYCR1, GRAMD1B, BUD31, XRCC5, POLR2D, HMGXB4, SIAH2, MORF4L2, HAVCR1, LIMA1, EIF2B5, PRDX1, WDR11, GNG10, GOLM1, MCM10, NDC1, FLT3, CHMP4B, COPZ1, BAG2, KIF23, HINT1,
PPARG, LOC124908558, SYNCRIP, MTIF2, COCH, PALS1, DKK1, PTDSS1, RALY, AGMAT, CLOCK, H2AZ1, APPL1, LANCL1, RWDD1, DGUOK, SPINK2, ASDURF, STARD7, TMEM109, TDP1, TESC, CIAPIN1, ITGAE, PSMD12,
MTDH, UQCRFS1, IFITM3, SLC19A2, KIF18A, CEBPZ, KAT7, MKI67, HSDL2, GOLT1B, APEX1, IPO4, HLTF, TRA2B, FRG1, CLUH, SLC41A3, DCLRE1A, CACYBP, PHGDH, MTHFD1, SMPD4, PISD, PTOV1, WTAP,
TCP1, IDE, CCR7, RHOB, JADE2, ATP5MC1, INPP5A, PCM1, ITK, SELENOW, ENOPH1, DMTN, ECI2, GCA, RIOX1, SKAP2, KDELR2, RRAGA, ADGRG2, RUVBL1, TRIP10, PPA2, SCML1, LYRM2, MT1H
